CPC014 HT29 6H-bl-052-10.0
Homo sapiens, Enrichr library LINCS L1000 Chem Pert

Set type: genes differentially expressed after treatment with a drug or compound
Resource: https://clue.io/

Up-regulated or higher (18):
ATXN2L, COMMD8, CYP1A2, DTNA, FGFR4, HAVCR1, HBS1L, HDC, HMOX1, ICAM2, ING1, KRT31, NPAS2, PARM1, PTPN2, SYNRG, TAX1BP1, XPNPEP2

Down-regulated or lower (19):
- APEH (acylaminoacyl-peptide hydrolase)
- AP1M2 (adaptor related protein complex 1 subunit mu 2)
- DHRS2 (dehydrogenase/reductase 2)
- CIB2 (calcium and integrin binding family member 2)
- PVRIG (PVR related immunoglobulin domain containing)
- COL8A1 (collagen type VIII alpha 1 chain)
- WDR26 (WD repeat domain 26)
- ARPP19 (cAMP regulated phosphoprotein 19)
- APOC4 (apolipoprotein C4)
- CEP83 (centrosomal protein 83)
- DENR (density regulated re-initiation and release factor)
- RETREG2 (reticulophagy regulator family member 2)
- EPHA3 (EPH receptor A3)
- IGL (immunoglobulin lambda locus)
- DCTN5 (dynactin subunit 5)
- ASGR2 (asialoglycoprotein receptor 2)
- HNRNPH2 (heterogeneous nuclear ribonucleoprotein H2)
- EHMT1 (euchromatic histone lysine methyltransferase 1)
- CLDN18 (claudin 18)
